Organism: Homo sapiens
Source: PROGENy, top 500 responsive genes
Method: consensus signature learned from many pathway perturbation experiments; genes are ordered by significance

Genes that rise when the pathway is active (280):
- BMP4: weight 5.94
- SIGLEC6: weight 2.02
- NPY2R: weight 1.39
- CSF3R: weight 1.93
- KRT23: weight 4.12
- MSX1: weight 4.13
- RNF43: weight 3.63
- CYP24A1: weight 4.69
- BMP7: weight 2.09
- NTF3: weight 2.27
- FGD2: weight 1.63
- ANKRD1 (ankyrin repeat domain 1): weight 5.75
- FOXJ2 (forkhead box J2): weight 1.31
- KIF26B: weight 1.36
- RUBCNL: weight 2.90
- KLK10 (kallikrein related peptidase 10): weight 2.00
- CACNA1E: weight 1.07
- LY86: weight 1.60
- ANO2 (anoctamin 2): weight 1.36
- SBSPON: weight 1.47
- GFRA2: weight 1.37
- MSX2: weight 1.57
- SNTB1: weight 1.77
- RBMS2: weight 2.12
- C2CD3: weight 1.45
- IRS1: weight 3.19
- SNCAIP: weight 1.44
- ZNF613: weight 1.34
- ARL4C: weight 3.27
- CAMK1D (calcium/calmodulin dependent protein kinase ID): weight 1.84
- RAP2B: weight 2.33
- HOXB3: weight 1.15
- B3GNT2: weight 2.17
- KLHL4: weight 1.54
- C4BPB: weight 1.60
- PRDM5: weight 0.99
- IL12RB1: weight 0.84
- MAB21L4: weight 2.51
- ZNF701: weight 1.04
- UPK1B: weight 1.62
- DLX5: weight 1.64
- GNG11: weight 2.10
- BNC1: weight 1.58
- ZNF230: weight 1.39
- LPAR2 (lysophosphatidic acid receptor 2): weight 1.26
- TRMT2B: weight 1.80
- ZNF43: weight 2.23
- ITGB7: weight 1.36
- HIRA (histone cell cycle regulator): weight 1.73
- DESI2: weight 1.10
- EYA4: weight 1.39
- MSI1: weight 1.00
- ZFP30: weight 1.54
- MSH3: weight 0.86
- CD244: weight 0.76
- IGF1: weight 1.36
- TPH1: weight 1.01
- LGALS14: weight 0.98
- IL33R: weight 2.08
- SEC31B: weight 1.45
- HOXB5: weight 1.14
- AIRE: weight 0.76
- ZNF45: weight 2.20
- CD48: weight 1.58
- ZNF552: weight 1.10
- RNASEH2B: weight 1.06
- IGFBP1: weight 1.48
- ANKMY1: weight 0.59
- SLC2A9: weight 0.98
- CD37: weight 0.98
- RNASE2: weight 0.97
- LPAR1: weight 2.01
- RNASE3: weight 0.89
- PTGER2: weight 2.56
- TLL1: weight 1.04
- MMACHC: weight 1.55
- TOM1L2 (target of myb1 like 2 membrane trafficking protein): weight 1.06
- TRAF6: weight 1.02
- MAPK9: weight 1.32
- OLFML3: weight 1.96
- CD4: weight 0.71
- SCARA3: weight 1.68
- S1PR1: weight 1.65
- HOXA2: weight 1.21
- FYB1 (FYN binding protein 1): weight 1.65
- TIAL1: weight 0.79
- MYOM1: weight 1.04
- AXL: weight 2.14
- ZNF10: weight 0.93
- SH3BP4: weight 1.60
- CD84: weight 0.97
- TAS2R10: weight 1.10
- PAPPA: weight 1.33
- TMPRSS3: weight 1.69
- PAX6: weight 1.58
- CH25H: weight 2.80
- ROR1: weight 1.66
- GK2: weight 0.74
- AVP: weight 0.68
- KISS1: weight 0.97
- TMEM62 (transmembrane protein 62): weight 1.21
- CRNN: weight 0.86
- ST7L: weight 0.71
- POFUT1: weight 0.90
- KIF1A: weight 0.64
- STX18: weight 1.12
- MAP4K1: weight 0.89
- DNASE2 (deoxyribonuclease 2, lysosomal): weight 1.51
- SLC4A5: weight 0.63
- DAPP1: weight 1.72
- BDH1: weight 1.26
- OVGP1 (oviductal glycoprotein 1): weight 1.14
- SLC8A1: weight 1.00
- CEP112: weight 0.77
- CPS1: weight 1.65
- SMG9: weight 0.79
- TNS4 (tensin 4): weight 1.30
- NDP: weight 1.76
- PKP2: weight 1.62
- SGPL1: weight 1.47
- NCF2: weight 2.15
- EXOSC10: weight 0.88
- PFDN4: weight 0.81
- PTPN2: weight 0.94
- RNF186: weight 0.75
- ING3: weight 1.19
- VAV1: weight 1.03
- IGFLR1: weight 1.57
- H4C15: weight 1.40
- ICE2: weight 1.17
- CNTFR (ciliary neurotrophic factor receptor): weight 0.68
- MTUS2: weight 0.65
- EDN1: weight 3.02
- FGF4: weight 0.53
- CLDN10 (claudin 10): weight 1.20
- BRME1: weight 0.61
- ERVMER34-1: weight 1.43
- SPTSSA (serine palmitoyltransferase small subunit A): weight 1.82
- ID2B: weight 0.86
- GGA3: weight 0.65
- HOXB1: weight 0.60
- NT5M: weight 0.91
- ABCA7: weight 1.14
- PDE1B: weight 0.65
- NCKAP1L: weight 0.78
- RHOBTB3: weight 1.89
- L2HGDH: weight 0.78
- UCP2: weight 2.71
- ENO3: weight 0.91
- CSNK2A2: weight 1.20
- TNNT3 (troponin T3, fast skeletal type): weight 0.61
- NCF4: weight 0.94
- MUTYH: weight 1.11
- PALS1: weight 1.50
- PYGO1: weight 0.83
- GDAP1L1: weight 0.64
- NEUROD4: weight 0.65
- ECI1: weight 1.15
- ABHD6: weight 1.14
- TAS2R4: weight 0.87
- PRSS21: weight 0.78
- THG1L: weight 1.28
- PNLIPRP1: weight 0.46
- CUBN (cubilin): weight 0.92
- GMPS: weight 1.26
- CRYBA2: weight 0.81
- LSM8: weight 0.98
- TYROBP: weight 0.77
- TCP11L1: weight 0.91
- ZNF222: weight 1.23
- PECAM1: weight 0.97
- DGKE: weight 0.73
- MMP24: weight 0.69
- ESRP1: weight 1.61
- TRAF3IP3: weight 0.93
- ODR4: weight 1.00
- CST8: weight 0.57
- SSR3: weight 1.67
- SERPINB5: weight 1.32
- P2RX1: weight 0.75
- GEMIN7: weight 0.73
- OTULINL: weight 1.78
- ZNF226: weight 0.93
- RAB3B: weight 1.57
- NSUN3: weight 0.63
- TSPAN8 (tetraspanin 8): weight 1.53
- ZDHHC18 (zDHHC palmitoyltransferase 18): weight 0.70
- PPFIBP1: weight 1.02
- VGLL1: weight 0.88
- ADGRL3: weight 1.10
- VPS51: weight 1.27
- NAP1L1 (nucleosome assembly protein 1 like 1): weight 1.13
- PABPC3 (poly(A) binding protein cytoplasmic 3): weight 1.03
- S100P: weight 2.72
- PCP4: weight 1.56
- MALT1: weight 2.01
- RPL15: weight 0.81
- KCNAB1: weight 0.47
- EDA2R: weight 0.77
- FAN1: weight 0.65
- BTF3: weight 0.52
- RPL11: weight 0.91
- SLC6A2: weight 0.37
- ZFAND1: weight 1.41
- ADA2: weight 1.01
- ATP5PB (ATP synthase peripheral stalk-membrane subunit b): weight 0.74
- FAM110B: weight 1.17
- HOXB2: weight 1.21
- OVOL1: weight 0.97
- UCP1: weight 0.54
- PSTPIP2: weight 1.89
- ABO: weight 0.59
- ERN2: weight 0.50
- FTSJ1: weight 1.17
- ZNF442: weight 0.79
- EFCC1: weight 0.54
- SMAD2: weight 0.76
- DPH5: weight 1.24
- MYO19 (myosin XIX): weight 0.98
- ZNF426: weight 1.07
- ANKRD26: weight 0.83
- VSX1: weight 0.42
- CMKLR1: weight 0.66
- YARS2: weight 0.82
- PAN2: weight 1.35
- ACTR1B: weight 0.77
- MTIF2: weight 1.26
- FCAR: weight 0.45
- CDH2: weight 1.16
- PTCD2: weight 1.07
- AGTPBP1: weight 1.05
- NUDT13: weight 0.77
- DUS4L: weight 1.10
- KCNA10: weight 0.57
- DENND1C: weight 0.76
- GPHN: weight 1.02
- NR2F2: weight 1.47
- POPDC2: weight 0.71
- MMP20: weight 0.58
- FGL2: weight 1.03
- DRD2: weight 0.45
- ZNF804A: weight 1.52
- PLEKHG6: weight 0.78
- HYI: weight 1.02
- LBH: weight 2.30
- RIN3: weight 0.59
- ELF5: weight 0.88
- AKAP5: weight 0.84
- PDGFC (platelet derived growth factor C): weight 1.75
- FKBP10 (FKBP prolyl isomerase 10): weight 0.86
- LRPPRC: weight 0.91
- PDE8A: weight 0.83
- ANAPC10: weight 0.96
- GTPBP3: weight 0.71
- C8A (complement C8 alpha chain): weight 0.52
- MUS81: weight 0.81
- KCND3: weight 0.50
- TAS2R3: weight 0.66
- HEXB (hexosaminidase subunit beta): weight 0.98
- BMP5: weight 0.84
- XK: weight 1.57
- HAO1: weight 0.53
- GNAT2: weight 0.58
- TCF7: weight 0.71
- PPP1R14D: weight 0.77
- PSORS1C2 (psoriasis susceptibility 1 candidate 2): weight 0.53
- THAP10: weight 1.39
- CDK5RAP3: weight 1.13
- ELAC1 (elaC ribonuclease Z 1): weight 0.89
- HOXD12: weight 0.62
- CFAP70: weight 0.54
- CCNB1IP1: weight 1.56
- IRF2BP1: weight 0.56
- MTHFD2L: weight 0.82
- DLG1: weight 0.87
- FZD9 (frizzled class receptor 9): weight 0.63
- AP5S1: weight 0.82
- TEAD4: weight 1.29
- SMUG1: weight 0.63
- PRG3: weight 0.41

Genes that fall when the pathway is active (220):
- FGF20: weight -2.09
- FGF3: weight -1.75
- ALOX12: weight -2.39
- SYT12: weight -1.25
- SLC7A8: weight -2.48
- GPR22: weight -1.02
- TCTN2: weight -1.52
- PLA2R1: weight -1.15
- CPLX2: weight -1.04
- SFRP5: weight -1.08
- SYK: weight -1.72
- ZNF385D: weight -1.28
- TDRKH: weight -1.71
- TSHZ2: weight -1.23
- FOXF1: weight -1.93
- OLFM4: weight -1.42
- AVPR1A: weight -0.58
- RASGRP2: weight -1.28
- CLDN4: weight -1.90
- ASB4: weight -0.73
- KCNJ10 (potassium inwardly rectifying channel subfamily J member 10): weight -1.43
- APBB1: weight -1.02
- KCNJ5: weight -0.97
- ANGPT1: weight -1.93
- TBXT: weight -0.95
- GNAO1: weight -0.92
- TLE4 (TLE family member 4, transcriptional corepressor): weight -1.73
- NCAM1: weight -0.88
- PIEZO2: weight -1.05
- WFDC2: weight -1.32
- FASLG: weight -1.44
- SEL1L3: weight -1.62
- CP: weight -1.96
- HUNK: weight -0.82
- FOXO4: weight -1.44
- IL36A: weight -0.81
- BCORL1: weight -0.73
- CDX2: weight -0.89
- IL17RC: weight -0.88
- PTGFR: weight -1.71
- SLC45A2: weight -0.78
- SLC17A1: weight -0.63
- RIMBP2: weight -0.64
- PLPPR3 (phospholipid phosphatase related 3): weight -0.92
- CLTC: weight -0.83
- VPS26A: weight -0.82
- HTR2A: weight -0.77
- SYT2: weight -0.89
- LRP2 (LDL receptor related protein 2): weight -0.84
- RNF128 (ring finger protein 128): weight -2.49
- ITGB3: weight -1.97
- UBE2Z: weight -1.18
- DSG1: weight -0.84
- ERG: weight -0.63
- SLC5A1: weight -0.78
- CHRNB4: weight -0.70
- SEMA6D: weight -1.30
- EPB41L4A: weight -1.38
- NTRK2: weight -0.67
- RPS6KA5: weight -1.68
- MARCHF8: weight -1.45
- EPS8L1: weight -1.04
- WT1-AS: weight -0.83
- CTF1: weight -1.01
- NPY5R: weight -0.90
- GLT8D2: weight -1.35
- CNGA1: weight -0.94
- RHOH: weight -0.89
- EXTL3: weight -0.85
- DMPK (DM1 protein kinase): weight -1.00
- ECE1: weight -1.62
- B3GALT5: weight -0.86
- FHL1: weight -1.64
- LAT2: weight -0.90
- CACNG2: weight -0.59
- FNDC4: weight -0.83
- OPN1SW: weight -0.66
- RETREG3: weight -1.48
- WDTC1: weight -0.86
- TNIK: weight -1.81
- POU2F3: weight -0.82
- PTAFR: weight -1.27
- TACR1: weight -0.74
- SLC15A1: weight -0.61
- TEAD3: weight -1.12
- PC: weight -1.45
- HBP1: weight -1.74
- SLC9A5: weight -0.48
- CD53: weight -0.59
- DHCR7: weight -2.24
- OTUD7B: weight -0.81
- TF: weight -0.95
- MAGI1: weight -0.62
- CAPN1: weight -1.09
- BCAP31: weight -1.08
- LRRTM2: weight -0.97
- GMEB1: weight -0.86
- SLC2A5: weight -0.94
- PI15: weight -1.04
- PLXNA1: weight -1.10
- SIRT4: weight -1.01
- CRYGD: weight -0.63
- ATP6V1B1: weight -1.03
- DBN1: weight -1.17
- CD82: weight -2.26
- PIM2: weight -1.64
- F2RL3: weight -0.61
- ZBTB7A: weight -0.54
- CD22: weight -0.72
- BBX (BBX high mobility group box domain containing): weight -1.43
- THRB: weight -1.20
- PYY: weight -0.53
- CTNNA3: weight -0.56
- EDA: weight -0.37
- RLBP1: weight -1.00
- HCN2: weight -0.65
- PIP5K1C: weight -0.98
- TMCC2: weight -0.74
- GSN: weight -1.08
- CKMT2: weight -0.65
- SNCG: weight -0.67
- RREB1: weight -0.52
- NEK3: weight -1.09
- RTF1: weight -0.71
- MYCNOS: weight -0.54
- TLN1: weight -0.72
- KIF13B (kinesin family member 13B): weight -1.17
- TSC22D4: weight -0.82
- CTNNB1: weight -1.20
- LINC00474: weight -0.57
- SLC38A3: weight -0.96
- OSBP: weight -0.72
- LIME1: weight -0.77
- ELF3: weight -2.51
- EPB41L2: weight -1.09
- CRISP3 (cysteine rich secretory protein 3): weight -1.31
- TIAM1: weight -1.37
- TRPV2: weight -0.85
- LZTFL1: weight -0.98
- PLXNB3: weight -1.10
- PIP4K2C: weight -1.01
- PLIN3: weight -1.30
- USP20: weight -0.84
- DHRS7: weight -0.91
- ESYT1: weight -1.13
- BCL2L11: weight -1.42
- GATM: weight -0.81
- ATP6V0A4: weight -1.37
- ARSA: weight -0.70
- BAHD1: weight -0.80
- NBEA: weight -1.61
- FSHB: weight -0.54
- BICDL1: weight -0.81
- NR2F6: weight -0.69
- KCNK15: weight -0.80
- ETV5: weight -2.50
- PNLIPRP2 (pancreatic lipase related protein 2 (gene/pseudogene)): weight -0.64
- GPR18: weight -1.08
- WFDC8: weight -0.56
- B3GALT4: weight -0.90
- CRYZ: weight -1.59
- UNC45A: weight -0.51
- ETS2: weight -1.84
- GLCE: weight -1.85
- DGKG: weight -0.73
- FBXO3: weight -0.85
- HAND1 (heart and neural crest derivatives expressed 1): weight -0.60
- COL11A2: weight -0.70
- PIK3CD (phosphatidylinositol-4,5-bisphosphate 3-kinase catalytic subunit delta): weight -1.08
- SLC2A2: weight -0.59
- CHMP7: weight -0.77
- AKAP10: weight -0.85
- BTBD3: weight -1.44
- AHSP: weight -0.49
- RGN: weight -0.71
- SRSF4: weight -0.78
- FCRL2: weight -0.40
- PRKCG: weight -0.49
- SLC67A2: weight -0.71
- BAHCC1: weight -0.63
- PLEKHS1 (pleckstrin homology domain containing S1): weight -1.24
- CHI3L1: weight -1.59
- GMFG: weight -1.02
- ABCD1: weight -0.85
- OAT: weight -1.43
- IL12A: weight -1.32
- TGFBR1: weight -1.29
- EFNB1: weight -0.73
- SUN2: weight -1.10
- OR10H3: weight -0.59
- MAGEA11: weight -0.77
- MVK: weight -0.75
- MINDY1: weight -1.29
- KLHL41: weight -0.71
- CCR1: weight -1.31
- ATP7B: weight -1.06
- MUC13: weight -0.92
- PWWP3A: weight -0.81
- SLC17A4: weight -0.44
- PIP4K2B: weight -0.52
- SLC6A16 (solute carrier family 6 member 16): weight -0.73
- PDCL: weight -0.71
- RAB11B (RAB11B, member RAS oncogene family): weight -0.63
- KIAA0513: weight -0.99
- HERPUD1: weight -1.61
- SLC26A4: weight -0.93
- SNTB2: weight -0.83
- CHPF: weight -0.96
- FGF9: weight -1.07
- NECTIN1: weight -0.54
- PRKD2: weight -0.94
- BAIAP3: weight -0.47
- FAM32A: weight -0.95
- PCDHB6: weight -0.78
- ISYNA1: weight -1.01
- INSIG1: weight -2.93
- KBTBD4: weight -0.96
- NR3C2: weight -1.06
- HSPA4L: weight -1.71
- DIRAS2: weight -0.78

Pathway: WNT
